Gene list: flavoxate-7405
Species: Homo sapiens
Database: Harmonizome dataset CMAP Signatures of Differentially Expressed Genes for Small Molecules
Set type: small molecule perturbation
Association: gene-small molecule associations by differential expression of gene following small molecule perturbation
Measurement: gene expression by microarray

Increased expression (97):
PRSS16, NOP16, PSG6, ATP10A, IFT140, PPFIA3, EGFL7, ZNF362, NFKBIB, IL22, LOC730101, FZR1, MBD1, ICOSLG, UTRN, RND1, SMG7-AS1, IFITM1, CD248, RANBP1, GPR85, TMC5, GYPB, CBX7, INPP4A,
DNAJC6, MARK4, UNC93B1, B3GNT3, GRK2, SERPINB9, LIN7A, COX6A2, MYL10, FUT6, FGD1, OASL, TBC1D2, EPHB3, CXCR4, H2BC11, TMEM120B, RAB3A, GIT2, ID1, RASGRP2, KLHL28, RUNX2, TEX15, H3C6,
SPRR2B, SGSM2, SH2D3A, STAT6, TP53I11, ZNF518A, DAGLA, SSPN, FBXL7, SRCAP, BGLAP, FLT4, PIK3R5, YTHDC2, PSD4, ARL4C, PLA2G6, GPR157, CYP2A6, ULK2, SPINK1, OR1A1, FEZ1, PI4K2A, CLCN7,
CEP250, PXDC1, GSK3A, EPHB6, PALM, IFIT1, MAN2C1, SLC11A1, HIVEP2, HCFC1, DDX17, EPN2, YIF1B, IFT38, BCKDHB, SOCS1, OAS1, ERMAP, BIN1, AGFG2, H2AC18, CLCA1

Decreased expression (100):
- NPY1R (neuropeptide Y receptor Y1)
- STYXL1 (serine/threonine/tyrosine interacting like 1)
- PCOLCE2 (procollagen C-endopeptidase enhancer 2)
- BRIX1 (biogenesis of ribosomes BRX1)
- PROCR (protein C receptor)
- PEX26 (peroxisomal biogenesis factor 26)
- MLYCD (malonyl-CoA decarboxylase)
- RHOBTB1 (Rho related BTB domain containing 1)
- MFHAS1 (multifunctional ROCO family signaling regulator 1)
- ZCCHC2 (zinc finger CCHC-type containing 2)
- BMAL2 (basic helix-loop-helix ARNT like 2)
- CISH (cytokine inducible SH2 containing protein)
- RASGRP1 (RAS guanyl releasing protein 1)
- ASB13 (ankyrin repeat and SOCS box containing 13)
- PLCXD1 (phosphatidylinositol specific phospholipase C X domain containing 1)
- HIRA (histone cell cycle regulator)
- POLR3G (RNA polymerase III subunit G)
- RRS1 (regulator of ribosome synthesis 1)
- SNIP1 (Smad nuclear interacting protein 1)
- PCYOX1L (prenylcysteine oxidase 1 like)
- PDZK1 (PDZ domain containing 1)
- CCND1 (cyclin D1)
- SUSD4 (sushi domain containing 4)
- PFKFB3 (6-phosphofructo-2-kinase/fructose-2,6-biphosphatase 3)
- PLEKHO1 (pleckstrin homology domain containing O1)
- AMPD2 (adenosine monophosphate deaminase 2)
- FBRS (fibrosin)
- FZD4 (frizzled class receptor 4)
- SHPK (sedoheptulokinase)
- NMRK1 (nicotinamide riboside kinase 1)
- RCOR3 (REST corepressor 3)
- KRI1 (KRI1 homolog)
- CCDC85C (coiled-coil domain containing 85C)
- XPNPEP3 (X-prolyl aminopeptidase 3)
- SLC27A6 (solute carrier family 27 member 6)
- RCL1 (RNA terminal phosphate cyclase like 1)
- MYBL1 (MYB proto-oncogene like 1)
- NOL6 (nucleolar protein 6)
- MREG (melanoregulin)
- RNF123 (ring finger protein 123)
- RFNG (RFNG O-fucosylpeptide 3-beta-N-acetylglucosaminyltransferase)
- TPST2 (tyrosylprotein sulfotransferase 2)
- RPUSD2 (RNA pseudouridine synthase domain containing 2)
- NUP42 (nucleoporin 42)
- OGDH (oxoglutarate dehydrogenase)
- RAPGEFL1 (Rap guanine nucleotide exchange factor like 1)
- EGR3 (early growth response 3)
- NAT9 (N-acetyltransferase 9)
- FAM30A (family with sequence similarity 30 member A)
- RAC3 (Rac family small GTPase 3)
- ATAD3A (ATPase family AAA domain containing 3A)
- CBR4 (carbonyl reductase 4)
- MYC (MYC proto-oncogene, bHLH transcription factor)
- MAP3K14 (mitogen-activated protein kinase kinase kinase 14)
- NMU (neuromedin U)
- SIK1 (salt inducible kinase 1)
- GNL1 (G protein nucleolar 1)
- RRP1 (ribosomal RNA processing 1)
- ZBTB6 (zinc finger and BTB domain containing 6)
- IER3 (immediate early response 3)
- ODF2 (outer dense fiber of sperm tails 2)
- IPPK (inositol-pentakisphosphate 2-kinase)
- RAI14 (retinoic acid induced 14)
- TUBGCP5 (tubulin gamma complex component 5)
- MAGEH1 (MAGE family member H1)
- GAB2 (GRB2 associated binding protein 2)
- IGFBP4 (insulin like growth factor binding protein 4)
- C10orf88 (chromosome 10 open reading frame 88)
- RAD51AP1 (RAD51 associated protein 1)
- ZNF239 (zinc finger protein 239)
- FHL2 (four and a half LIM domains 2)
- INSIG2 (insulin induced gene 2)
- MBTPS2 (membrane bound transcription factor peptidase, site 2)
- AP4M1 (adaptor related protein complex 4 subunit mu 1)
- STC2 (stanniocalcin 2)
- DTWD1 (DTW motif tRNA-uridine aminocarboxypropyltransferase 1)
- TMEM164 (transmembrane protein 164)
- ACVR2B (activin A receptor type 2B)
- HSPB8 (heat shock protein family B (small) member 8)
- RGS19 (regulator of G protein signaling 19)
- SGK1 (serum/glucocorticoid regulated kinase 1)
- MFSD11 (major facilitator superfamily domain containing 11)
- TSKU (tsukushi, small leucine rich proteoglycan)
- TMEM267 (transmembrane protein 267)
- BLMH (bleomycin hydrolase)
- CXCL12 (C-X-C motif chemokine ligand 12)
- USP18 (ubiquitin specific peptidase 18)
- BAX (BCL2 associated X, apoptosis regulator)
- LRRC37A2 (leucine rich repeat containing 37 member A2)
- TRMU (tRNA mitochondrial 2-thiouridylase)
- E2F6 (E2F transcription factor 6)
- ING3 (inhibitor of growth family member 3)
- FOXC1 (forkhead box C1)
- GPR19 (G protein-coupled receptor 19)
- MORC3 (MORC family CW-type zinc finger 3)
- FAM216A (family with sequence similarity 216 member A)
- MTHFSD (methenyltetrahydrofolate synthetase domain containing)
- SIAH2 (siah E3 ubiquitin protein ligase 2)
- PC (pyruvate carboxylase)
- FJX1 (four-jointed box kinase 1)
